# P2RY2 knockdown 96h A375

Organism: Homo sapiens
Source: Enrichr library L1000 Kinase and GPCR Perturbations
Set type: genes differentially expressed after knockdown, knockout, mutation or overexpression of the named gene
Resource: https://clue.io/

Up-regulated or higher (300):
CD244, SPATA31C2, FKBP15, ADAM30, IVD, RPS4X, RFPL1, UTF1, RPL37, LZTS1, RAB40A, CFAP45, AKIRIN2-AS1, ALX4, EEF1G, SYT12, HHLA1, NUP188, ZBTB22, ZNF254, PEX19, RPL32, PCDHB17P, SIK2, OR2J2,
UROD, MTHFSD, PPP4R2, ZNF639, GRIN2C, PCDHGA11, ZKSCAN5, FASLG, CD226, KCND1, C2CD3, VIPAS39, HTR4, SEC22A, MOS, CDON, RPL9, TTC38, TRPM1, SNRNP200, LRRN2, ESPN, THRA, HSPB1, ADRA1A,
ZNF614, RUBCN, AHCYL2, ZNF471, DNAAF8, MCFD2, SPP1, SPIN2A, BBS9, LOC644450, ZFR2, AP1G1, RBMXL2, PACRG, CTNS, TAS2R9, AVPR2, DNAI2, DRD3, DKFZP434A062, KCNA4, CDKL1, RNF40, HTR2C, PIWIL1,
OR3A1, ACO2, ZNF613, GDE1, PCNX4, GPR31, LOC100130331, RPS27, ALAS1, ZCCHC14, KCNMB2, CASR, PLEKHF1, CACFD1, DNAH6, ADRA1D, SHPK, ABCB8, SLC25A30, DBT, GPX5, FCGR1A, RORB, ASCL3, PAPPA2,
CHRNA4, HDLBP, RHPN1-AS1, ZZEF1, ULBP1, LINC01558, PCDHGA1, RPS13, KCNA10, RPA1, DNAI4, ZDHHC3, LOC100287483, ADAM18, TXNRD1, LOC100130741, HCN4, MYLK, ESRRB, SPACA1, ASB1, WRNIP1, DRC4, IL17B, PDE7B,
EFCAB6, ATXN7L1, MMACHC, SIRT5, SEMA3D, EHHADH, PIWIL2, OR2W1, TMED1, TAAR2, CEP83, FOXP3, IGSF9B, NAA60, NOS2, JAK3, TYW1, HTR2A, PLCH1, SLC6A9, HEXA-AS1, TBL1Y, PAX3, OR7E19P, MBD5,
OR7E24, WDR59, TRIP11, RRN3, CHRNB4, STX17, KCNJ14, DDX43, EPOR, CCDC134, C5AR2, MC3R, BTG4, OR7C1, CLTC, KEAP1, CYP3A4, CCDC33, ABCC9, FAT1, KRTAP5-8, NR2C1, GP9, MRPL19, TBCD,
CHRND, NUDCD3, FLJ11292, CHD4, PRMT2IP, RPS10, SIGLEC6, TXLNG, GRTP1, MTHFD2, ARR3, PCDHA3, GPR50, SPTLC3, COX8A, RPS18, ZNF586, ZNF257, PPP2R5A, TAS2R7, UBE3B, ALDH1L1, BTNL2, ELMO2, KIR2DL1,
NPHP1, SLC9A1, DTNB, NACA2, ZMYND10, NR2E3, SLC1A2, USH2A, LRTM1, ASMT, MAGOH2P, NUDT18, MGC4859, EXOC7, ADGB, AKAP10, PCDHB8, SPATA31F2P, CPS1-IT1, GCKR, PEX11A, NAA35, CACNA1B, MAU2, ADCYAP1R1,
BPNT1, UPF1, JMJD6, TUB, FAM163A, INVS, ZNF629, FN3K, ZKSCAN4, VPS33A, SLC26A1, MC1R, PML, IFNA6, SDHD, PSG11, ASB6, LINC00652, TRGV5, LOC646934, FOXO4, TPT1, CFAP46, TAS2R14, ZNF154,
ZER1, ZNF205-AS1, NEU2, QTGAL, GATB, POFUT2, LOC400084, DLG2, SLC8A1, MAPK4, KATNIP, RNF17, MPIG6B, IL5RA, SPATA2, SSTR1, HNF4A, PMFBP1, HABP4, DDN, CHRNA10, APOE, RDH8, DDB1, CHD8,
ZNF550, ATG2B, LPA, APEX2, PCDHB1, AIPL1, ANKMY1, KRT19P2, SP2, SLC25A4, MUSK, GCM2, SOCS3, PLEKHA8P1, C22orf31, TECPR2, MEAK7, ZNF174, INSL6, PCYT1A, KDSR, RAPGEF2, ZNF492, B3GALT5, EDRF1

Down-regulated or lower (300):
CPTP, RPS23, CORT, TMOD2, BEND5, PIK3CD, PSMD14, CDC20, NUP54, SHMT1, PTH2R, H4C1, EXOSC2, FMR1, NAA38, SLC19A4P, KCNC1, RASGRP2, LTBP4, NOL12, PLA2G3, GLRA2, MAS1, SLCO1A2, NIPAL2,
H2BC17, KRTAP2-4, KCNAB3, LCAT, PRKACA, CDH9, WNT11, LARP7, MLL4, NCKIPSD, CAMKMT, SIPA1L3, PVT1, SPAM1, NOVA1, FAM234B, RPL39, BMP8A, MSH2, SLC24A2, MKRN3, CLTCL1, PKN1, COQ8B, CCSER2,
ATP1A3, CCND3, KIF24, PTPRB, ZSWIM8, LIPE, TASOR, GAGE1, NF2, RGS11, KCNB2, MYBBP1A, RBM12B-AS1, CLOCK, GGPS1, ZNF692, MIIP, ARMCX4, ERO1B, ADAM5, H3C12, CHAT, NDST1, TCL1B, TMC7,
SNX29P2, GPR22, KPNA1, FGF12, DKK3, MED31, MYO16, SNU13, ALOXE3, ALDH3B2, NRXN1, ELOA2, TACR1, ARHGDIG, LRCH4, MMP20, TIMP1, PAK4, SREBF2, PCSK6, NKX2-5, GRM1, NPPC, RRH, CRYAA,
SMNDC1, PRCP, RPL23, CYRIB, IRGC, PHEX, ACTL6B, GAB1, ZCCHC4, CCR8, SSX7, GNG3, STXBP5L, AFF2, IL1RAPL2, CLEC1A, CD22, HNRNPU, OR1F2P, PRKCG, SRP72, FAABTP, UBE2D2, TRIM3, DLK2,
CIITA, RIT2, HLA-DRB6, COIL, LRRC41, IFNA1, ASCL2, SNCB, SMG9, HAUS7, DNAJC8, SRSF3, FGF5, RPL27, H3C1, MRPS12, TYRO3, KLF8, PAFAH1B1, GABRA3, TP63, COTL1, OSGIN2, BORCS6, LOC157562,
TULP1, CEP41, C1orf35, SYN3, PFKFB1, SPTBN5, ST7L, PPFIA2, SYNGR4, NOP14, CC2D1A, EFNA2, OPCML, GEMIN2, RNASEH2B, SSUH2, RPL22, GPR32, GFUS, MRPS28, PMS1, SBNO1, CDKL3, FLJ11710, ACR,
MARCO, RPL10, ANKRD34C, SLC17A6, MRPL41, CATSPERG, ACAP2, NCR3, ANKLE2, SOX1, LOC100507284, SYPL1, SLC2A9, RAPGEF1, IARS2, APBA1, ROBO4, H2BC11, IL37, TNNI3K, LPGAT1, LARP4B, PAX5, STK32B, SRSF10,
ACSL6, HDAC2, DIAPH2-AS1, AUNIP, E2F1, CDK1, BIN3-IT1, NFKBIB, SUZ12, TOP6BL, PCNP, ADAM15, H3C7, GRM6, TCF20, GABRA1, LRRC1, KDM4B, TSPY1, MC5R, FAM204A, CBL, ACRV1, CEP135, GRIN2D,
FCN2, PPP2R2D, TULP2, CEP97, ADAM22, IDUA, LPAR3, C1QL1, GABRA6, LSM14A, ADAM23, UBASH3A, B3GALT1, SLC22A13, PMS2P4, OSBPL10, OPTN, ZNF440, GPRIN2, UBA3, MYCNOS, DNAH17, FLOT2, FRMD1, CADM3,
TCERG1, OR3A2, CCNI, GNAI3, SARS2, OR1A1, RGS12, DPF3, H2AC16, POLR1C, GNAT3, RALYL, GP6, CAMK4, IHH, H3C2, DUSP21, CPNE3, RER1, ITGB1, HES2, MMP16, S100A6, HNRNPH1, SYCP1,
LIG3, TMPRSS5, TNFRSF25, IL5, GNB1, CTNNBIP1, UBE2K, CBLN1, BMP15, LINC01587, GMEB1, PLK1, CEP295, ORC3, LINC00837, TRIM62, TMCC1, CLASP2, GABRB2, DBF4B, SOX30, RBM34, FRS3, MUC8, SIGLEC5
